FOXN4
Homo sapiens, CM4AI KOLF21J CRISPRi Gene Perturbation Atlas, Harmonizome

Up-regulated genes (221):
AADACL4, AAR2, ABCA3, ABCC12, ABCD3, ABHD1, ACOD1, ACOT12, ACVRL1, ADAM18, ADAM28, ADRB2, AK8, AMDHD1, ANKRD34A, ANKRD62, ANO3, ANTXRL, ANXA10, APOL3, APOL6, AQP1, AQP6, ATIC, ATP6V0D2,
B4GALNT2, BORCS7, BPIFB1, BRINP3, C1QL2, C20orf204, C5AR2, CBFB, CCDC166, CCDC198, CD22, CD3G, CD79A, CDHR4, CELA3B, CELF3, CELF6, CHRM1, CHRNA3, CIMIP4, CITED1, COX8C, CPA4, CRB1, CRYBA1,
CSNK2A2IP, CTSW, CYP2D6, DAZL, DLG5, DLL4, DNAH8, DUSP8, EDN3, EFCAB9, EFHD2, EPO, ETV3L, EZHIP, FADS6, FAM174B, FAM209B, FAM90A1, FBXO31, FGD2, FKBP1C, FMR1NB, FOSB, FPR3, GAB3,
GALR2, GATA4, GBP3, GH1, GJB4, GK3, GLYATL1B, GOLGA6L7, GOLGA8R, GPR20, GPR33, GRID1, GRIN1, GUCY2F, HCRT, HEXIM1, HGF, HHATL, HHEX, HIVEP1, HORMAD1, HS3ST6, HSPB9, IL18RAP, IL4,
IL5RA, IMPG2, INTS11, ITGB3, ITGBL1, ITIH2, KIF4B, KRT222, LANCL3, LGALS4, LMX1B, LRATD1, LRIG3, LRRC46, LY6G6D, LY96, MAP3K15, MEOX1, METRN, MKRN3, MLPH, MMP19, MMP20, MYCT1, NAA10,
NHLRC4, NKPD1, NLRP6, NOTCH2NLB, NPC1L1, NYX, OLIG1, OR10A6, OR10G3, OR14A2, OR5A1, OR8H1, OR9H1, OTOR, PALM, PATE2, PAX3, PAX8, PCDHA1, PCDHGA9, PDIA5, PF4V1, PFKM, PIK3R3, PITX2,
PNLIPRP2, PNPLA1, PPAN, PPP1R3B, PRKAG3, PRMT9, PRSS50, PTPN20, PTTG2, RAB17, RAD54B, RASSF10, RGS11, RRAGD, RTL5, RTL9, S100A14, SAA1, SBSN, SDR16C5, SEC16A, SERPINB3, SERPINB5, SH2D6, SHC4,
SIRPB2, SIX4, SLC22A24, SLC25A16, SLC25A37, SLC2A10, SLC37A1, SLC39A5, SLC45A2, SLC51B, SLC7A4, SLITRK1, SMIM30, SMN2, SPAAR, SPAG4, SPATA31C2, SPECC1, SRL, SSTR5, SULT1A2, SUPT20HL1, TACR2, TAS2R13, TAS2R46,
TDRD10, TECTA, TEKT5, TESPA1, TEX13C, TEX29, TMEM222, TMEM273, TMEM41A, TMEM59, TONSL, TPPP, TUBB8, UNC13C, UPB1, VAMP7, VTCN1, WDR87, XCL1, ZNF534, ZNF705A
